Gene set: Levcromakalim
Species: Homo sapiens
Database: Enrichr library LINCS L1000 Chem Pert Consensus Sigs
Set type: genes differentially expressed after treatment with a drug or compound
Resource: https://maayanlab.cloud/sigcom-lincs/#/Download

Up-regulated or higher (246):
ACOT13, ADAMDEC1, ADCY1, ADGRA3, ADH1C, ADIPOR2, ADK, AGL, ALDH1A3, ALDH3A1, ALDH7A1, ALOX5, ANKRD28, ANXA3, ARC, ARNT2, ASS1, ATP11B, B4GALT5, BASP1, BAZ1A, BID, BRD2, BTG3, CAPN2,
CAV1, CCNB2, CCR2, CCT8, CFAP298, CHAC1, CHMP4A, CKB, CKS2, CLCA4, CLDN3, CLDN4, CLDN7, CLDN8, CNN2, COL10A1, COL15A1, COMP, CRABP1, CRABP2, CSGALNACT1, CSNK1G2, CSTA, CTBP2, CXADR,
CXCL10, CXCL9, CYCS, CYP4B1, CYP4F3, CYTL1, DDX21, DDX47, DHTKD1, DSP, DUSP2, EFHD1, EGF, EHBP1, EHF, ELANE, ELK3, EMP3, ENAH, EPB41L4B, EPHB2, FAM13A, FCGR3B, FGFR3, FGL2,
FZD2, GDF11, GNAI1, GNAS, GOLM1, GPRC5A, GRB7, GREM2, GTPBP8, HACD3, HEATR1, HHEX, HNRNPD, HOXA10, HPCAL1, HSD17B6, HSPA1A, HSPA4, HSPA6, IARS2, IDH2, IER5, IFITM3, IGFBP6, IGSF3,
IL13RA1, IL1RN, INSM1, INTS6, IPO13, JUP, KIAA0753, KIF20A, KRT13, KRT15, KRT18, KRT19, KRT7, KRT8, LIMCH1, LRIF1, LRP3, LRP5, LRRC15, LSP1, LTF, LY6E, LYN, MAP7, MAPKAPK5,
MBOAT7, MECOM, MEIS2, MGAT2, MLF1, MMP9, MNDA, MNS1, MPHOSPH6, MRPS16, MRPS30, MYO1B, MYO1F, MYO5C, NDUFAF3, NEK2, NID2, NKX2-2, NME1, NPDC1, NR2F1, NUDT9, NVL, NXN, OLFM1,
OXA1L, P4HA1, PANK2, PCK1, PCNA, PDE9A, PERP, PFKP, PGAM1, PHKA1, PHLDA2, PIP, PITX1, PLAU, PLXNB2, POLR2E, POLR2I, POLRMT, PON1, PON3, PPA2, PPP2R5E, PPP3CA, PRG2, PRSS12,
PRTN3, PTGER4, PTPN13, PTPRK, PUS7, RND3, RNF138, RPS4Y1, RRM2, RRS1, S100A7, S100A8, S100A9, SATB2, SCGB1D2, SCGB2A2, SECTM1, SERPINF1, SH3BGRL, SH3BP4, SLC1A1, SLC20A1, SLC25A13, SLC25A6, SLC35F2,
SLC38A1, SLC5A6, SNRPB, SOX11, SOX2, SPA17, SPAG6, SPATS2, SPP1, SPRED2, SREBF1, ST6GAL1, STK10, SUPV3L1, TBXA2R, TGFBI, TIMP1, TLE2, TLE5, TMEM158, TMEM259, TMSB15A, TOP2B, TPSAB1, TPSB2,
TRAPPC8, TXNL4A, TYMS, UBE2C, UBE2G2, UGDH, UGT2B17, USP10, USP13, USP25, VCL, VTCN1, WASF1, WFDC1, WIPF1, WLS, YES1, YME1L1, ZC3H13, ZCCHC14, ZNF395

Down-regulated or lower (245):
A2M, ABAT, ABCC5, ABCG1, ACAT2, ACOT7, ACTA2, ADAM10, AGA, AGT, AHNAK2, AKR1C3, ALDH1A2, ALDH2, ANK2, ANKRA2, ANO1, AOC1, APBB2, APOBEC3G, AQP1, ARHGEF3, ARL4A, ARMCX1, ARMCX6,
ASCL1, BPGM, BTG1, BTG2, C1S, C3, C4BPA, CA12, CADM1, CALB1, CALCA, CAPRIN2, CCL20, CD36, CD48, CD55, CD9, CDC25B, CDKN2A, CEMIP, CHGB, CHI3L2, CHL1, CHST2, CIT,
CLTB, CORO1C, CRYAB, CXCL14, CXCL2, CXCL5, DCLK1, DDR2, DEFB1, DEPP1, DKK1, DLD, DNAJB2, DNAJB6, E2F2, EIF5A, ENPP4, ERAP1, ESR1, FABP3, FABP4, FAXDC2, FBP1, FEZ1, FGF13,
FGF9, FGFR1, FOXO1, FUT8, GABARAPL1, GALNT10, GALNT6, GASK1B, GATM, GCNT3, GNAL, GPER1, GPM6B, GPX3, GSDME, HAL, HAMP, HBB, HERPUD1, HEXB, HOMER1, HOXB6, HOXC6, HPRT1, HS3ST1,
HSPA8, HSPB8, ICAM2, ID4, IFI27, IFNGR1, IKBKE, IL13RA2, IL36G, IL6ST, ISOC1, ITGA6, KRT1, KRT2, LAGE3, LAIR2, LAMA2, LAMA3, LAMB3, LAMC2, LAMP5, LEPROT, LSM5, LY75, LYPLA1,
MAF, MAGED1, MAOA, MAOB, MAP3K8, MAST4, MCOLN1, MEOX2, METTL9, MFAP5, MGLL, MGP, MMD, MMP7, MSX1, MT1E, MT1H, MT1HL1, MT1X, MTMR11, MUC5B, MYH10, MYLK, NAT1, NAV2,
NDP, NDRG1, NEFM, NFASC, NFATC3, NMNAT2, NNMT, NPIPB3, NR3C1, NRCAM, NTS, P2RX4, PCK2, PCP4, PCSK1N, PCTP, PDZK1IP1, PGGHG, PIK3R1, PLEKHA5, PLIN2, PLP1, PLS3, PRKAR2B, PRPF4,
PRSS3, PRUNE2, PSMD4, PTGIS, PTHLH, PTX3, QKI, RAB8B, RAMP1, RAP2A, RASGRP1, RBM34, RGS5, RHOB, RNASET2, RRBP1, SASH1, SCAF4, SCP2, SCRG1, SELENOP, SELL, SFRP1, SFRP4, SFTPA2,
SFTPB, SLC1A4, SLC2A9, SLC47A1, SLC7A7, SLC7A8, SNAP25, SNRNP25, SOAT1, SPINK1, SPINT2, SPON2, SPRR2B, ST13, STK17A, STMN2, STUB1, STXBP1, SUB1, SULT1C2, TBL1X, TCN1, TESC, THBS1, THBS2,
TMED2, TMEM100, TNFSF10, TNS1, TPBG, TREM1, TRPS1, TSPAN8, TUBB2A, TXNIP, VAT1, VNN1, VSNL1, VWF, WASHC4, WIPI1, ZBTB20, ZNF43, ZNF586, ZNF91
